Organism: Mus musculus
Source: KnockTF
Method: differential expression after knockdown or knockout of a transcription factor or cofactor; direction is not given

Most changed genes, in the source's order (500):
Edn2, Cxcl1, Ldhc, Cfd, Myl2, Cxcl2, Myh2, Mup1, Ccl4, Myh4, Ampd1, Atf3, Myl3, Actc1, Hspa1a, Ckmt2, Abra, Cox7a1, Cd14, Cox8b, Actn3, Tmod4, Yipf7, Actn2, Hrc,
Myot, Mup2, Mb, Tmem45b, Casq1, Tcap, Eef1a2, Ckm, Hspa1b, Arc, Pkia, Neb, Lmod3, Inhba, Dhrs7c, B230312C02Rik, Fabp3, Hhatl, Tceal7, Ky, Rtn2, Arg2, Pdlim3, Ankrd37, Myoz1,
Ankrd23, Eno3, Asb2, Trib3, Clec4e, Myh1, Il11, Pgam2, 2310002L09Rik, Sypl2, Rgs16, Itgb1bp2, Cd300lf, Tnnt3, Nrap, Slc2a1, Pygm, Cacna1s, Des, Csrp3, Trim72, Cmya5, Krt16, Alpk3, Trim54,
Chodl, Gdf15, Smtnl1, Thrsp, Myom2, Ier3, Ankrd2, Ccl21a, Rpl3l, Mybpc2, Phkg1, Cidea, Cyp2e1, Ppp1r1a, Ccl3, Slc7a3, Sln, Tnnc1, Il1rl1, Fsd2, Cox6a2, Tmem38a, Mlf1, Myl1, Stc1,
Cdsn, Myom3, Stfa2, Dgat1, Sh3bgr, Bsg, Tbx1, Adm, Casq2, Osm, Cacng1, Hao1, Il4, Tpm2, Hdc, Ccl2, Lrtm1, Dusp26, Mylpf, Dtna, Hspb3, Cpz, Ccno, Mxd1, Ldb3,
Chac1, Txlnb, Fcna, Cd247, Slc7a11, Ankrd22, Has1, Fosb, Col10a1, Myf6, Il1r2, Asb12, Gadd45b, Tnfrsf11a, Tnnc2, Myo18b, Fos, Ca3, Nt5e, Prok2, Ccl7, Adam8, Acacb, Fgf2, Rdh12,
Pxmp2, Steap1, Il1b, G0s2, Popdc3, Acot1, Ucp1, Apoc1, Mfap5, Clec4d, Pfkp, Apold1, 2310040G24Rik, Nfkbiz, Sgca, Plaur, Nog, Atp1a2, Gprc5a, Gadd45g, Phlda1, Ifitm5, Matn1, Srgn, Cd163,
Creb3l2, Arg1, Syt8, Pcdha7, Clip4, Hspb7, Ranbp3l, Clcf1, Acp3, Trem1, Itga3, Mogat2, Hbegf, Cpt1b, Myoz2, Myom1, Hapln4, Abhd2, Has2, Vegfa, Dhrs9, Abca8a, Fcrl2, Ttn, Siglec1,
Asprv1, Jsrp1, Oscar, Glis3, Lrrc2, Ppargc1b, Atp2a1, Rcan1, Ncald, Fpr1, Per1, Cd209f, Cntn2, Sgcg, Fndc5, Epx, Pvalb, Ak1, Tlr2, Serpina1c, Tnfrsf11b, Zfp36, Cma2, Olfml1, Tcea3,
Fgf21, Lpl, Gca, Gpr83, Loxl4, Ddit4, Vtn, Olfm4, Foxq1, Pgm5, Rgs1, Klhl31, Wfdc1, C1qa, Junb, Errfi1, Alx4, Map3k8, Mfap4, Cobll1, Cdh15, Cyp2f2, Popdc1, Gstp2, Mospd4,
Sqle, Samd12, Stx11, Cav3, Socs3, Fam171b, Fbp2, Ddit3, Tnfrsf12a, Tnnt1, Prkaa2, Ryr1, Col9a1, 9130024F11Rik, Thbs1, Adm2, Slc25a33, Vgll2, S100a3, C1qb, Tnf, Cpeb2, Foxa3, Cygb, Srl,
Cidec, Egln3, Cyp51, Mst1r, Sele, Abcg4, Macrod1, 6430571L13Rik, Fat3, C1qc, Rxrg, Slc2a4, Cyp4v3, Sp140l1, Atg9b, Pvr, Stc2, Dlx3, Mt3, Bmp2, Csf3r, Itgb6, Kcnk5, Podxl2, Ppargc1a,
Tnfsf9, Mmp10, Cd248, Bdh2, Cd33, Rrad, Tbx2, Slc3a2, Tmem86a, Ptprd, Mmp16, Cables1, Cln3, Ptges, Bcat1, Sox7, Mylk2, Fxyd2, Avpr1a, Slc15a3, Npy, Ptpn2, Rhpn2, Hspa1l, Xirp2,
Ca14, Itgb2l, Pcolce2, Areg, Cxcl9, Magix, Slc37a1, Stap1, Pde11a, Col1a2, Popdc2, Ccr5, Wnk4, Cmbl, Iqsec1, Arsj, Acp5, Ch25h, Pcdh12, Trpm6, Gstm2, Heca, Stac3, 5830432E09Rik, Rel,
Ca1, Mrap, Il1rap, Pkp2, Pigz, Cnfn, Gna14, C2, Acsm3, Nid2, Kcnc1, Rcan2, Itprip, Il15, Frzb, Fgf6, Slc1a1, Slit2, Myh11, Dusp14, Uts2r, Art1, Spic, Acta1, Cebpb,
Pde4a, Fstl3, Cyp1b1, Tmod2, Tsku, Slc6a6, Aldoc, Lyzl4, Kcna7, Mmp25, Pfkm, Cyb5r2, Angpt4, Pard6g, Foxa2, Gpc3, Osmr, Apcdd1, Hif1a, Frk, Retnla, Egr2, Vsig4, Fhl1, Phlda3,
Mlxipl, Plscr1, Prg3, Ms4a7, Slc2a3, Art3, Sh2b2, Plk2, Pilrb1, Cadps2, Moxd1, Phlda2, Samd8, Fgfr3, Upp1, Aldh1a7, Csf1r, Gamt, Prkg2, Slc30a10, Ppp1r3b, Farp2, Acan, Slurp1, Stac,
Limch1, Atp10a, Gdf5, Serpina1d, Tmem25, Slc27a4, Ca9, Muc2, Hmgcs2, Cxcl10, Mapk13, Esrrg, Cd274, Nlrp12, Hectd2, Adamts12, Pcdh7, Ptx3, Ptprz1, Eps8l2, Nctc1, Mmp23, Tgif1, Scara5, Asb14,
Hspb6, Tnfrsf10b, Stat4, Myo1b, Kcnq5, Jun, Sult1a1, Cebpe, Kazald1, 9130227L01Rik, Igf1, Gpd1, Il6, Rgs5, Coq4, Wfdc6b, Slc1a4, Kcna6, Chrna1, Cyp3a13, Tbc1d2, Tbc1d8, Col22a1, Hlx, Maff,
St6galnac2, Gadd45a, Smpx, Serinc5, Gal, Klk10, Bex4, Sesn2, Rasl2-9, Sp140, Per2, Cyp4f18, Cttnbp2nl, Usp53, Epyc, Insc, Gnai1, Rbp4, Pank1, Gjb6, Hp, Plk3, Slc38a5, Aqp4, Eln

Perturbed factor: Mapk9 (DataSet_11_236)
